# Phf2 Repressed Ews Fli1 GSE156387 2

Organism: Homo sapiens
Source: Enrichr library RNAseq Automatic GEO Signatures Human
Set type: genes differentially expressed between conditions of a GEO RNA-seq study

Up-regulated or higher (250):
AAGAB, ABHD11, ABHD3, ABHD4, ABRACL, AC012512.1, ACOT7, ACTL6A, ACTR1A, AGPAT2, ALPL, ALX1, ANP32A, ANP32E, AP2A1, AP2S1, AP3S1, APH1A, ARHGAP33, ASF1A, ATF7IP, ATP6V0C, BMF, C1QBP, CARHSP1,
CBX1, CBX3, CCDC34, CCKAR, CCNC, CDCA8, CDKN1B, CDKN3, CENPN, CER1, CHCHD10, CHCHD3, CHRAC1, CISD2, CKAP2L, CKAP5, CKS2, CMTM6, CNNM3, COL1A1, COMMD9, COPS9, COX20, CSRNP3, CYP7B1,
DAPK1, DAZAP2, DCTPP1, DCXR, DERA, DHFR, DIPK2A, DSCC1, DYM, DYNLRB1, EBPL, ECHDC1, EFHD2, ELK3, ELOC, ELOVL6, EPN1, ERI3, EXO1, EZH2, FAABTP, FAF1, FARSB, FDX1, FGF11,
FOXM1, GABARAP, GET3, GLRX3, GNAI2, GNG5, GPI, GPT2, GPX4, GTF2A2, GXYLT2, H2AZ2, HDIP1, HMGB2, HOXB7, HPRT1, HSD17B10, IFITM3, IGSF10, ISCA1, ISOC1, ITPK1, KCNE3, KIF14, KIF23,
KIF2A, KITLG, KNSTRN, LACTB2, LCORL, LDHA, LNPK, LNX2, LPAR1, LRFN5, LSM3, MACROH2A2, MAD2L1, MAF1, MCCC2, MCUB, MEST, MICB, MICOS10, MLLT10, MLLT11, MLLT3, MOB4, MPHOSPH6, MREG,
MRPL12, MRPL30, MRPL37, MRPL42, MTCH2, MTPN, MYBL1, MYOD1, MZT1, NABP2, NAE1, NBL1, NCOA2, NDE1, NET1, NHP2, NME2, NMI, NREP, NT5C3A, NTAN1, NTAQ1, NTHL1, NUDT5, NXPE3,
NXT2, OLA1, OSTC, P2RY1, PAICS, PCLAF, PCNP, PDS5B, PEBP1, PFN1, PGAM1, PLXDC2, POLR2E, POLR2M, PPP1R14B, PRELID1, PRIM1, PRPS1, PRR13, PSMA3, PSMB2, PSMG1, PSPH, PSRC1, RAB5IF,
RAC3, RANBP1, RCN2, RGS16, RHOA, RHOBTB1, RIMOC1, RIPOR3, RMI2, RNF114, RNF138, RPL39, RPLP0, RPS2, RPS26, RPS2P5, SAE1, SAP30, SEC16B, SEPHS1, SEPTIN9, SGTB, SHMT1, SIN3A, SKP2,
SLC11A2, SLC38A5, SNRNP25, SNRPD3, SNRPF, SNU13, SNX15, SNX2, SRD5A1, SRD5A3, SRP14, SRPK1, ST3GAL4, STEAP1, STOM, STOML2, STRA13, STYX, SUMO1, SUMO2, TANGO6, TET1, TFPI2, TIMCC, TIMM10,
TMEM164, TMEM38B, TOMM20, TOMM22, TPGS2, TPTE2, TRAPPC1, TRIM25, TRIM37, TRPS1, TUBB4A, TUBB6, TYMS, UBB, UBE2L3, UBE2N, UBE2T, UNG, UQCRH, VBP1, VDAC1, VOPP1, XTBD1, YBX1, ZWILCH

Down-regulated or lower (250):
ABI3BP, AC000078.5, AC007875.2, AC093616.4, AC240274.1, ACRBP, ACSL4, ACTG2, ADAM8, ADAMTS9, ADCY6, ADGRB2, ADPRHL1, AGAP5, ALDH1L1, ALX3, ANKRD13A, ANKS1B, ANO1, ANO9, APBA1, APBB3, ARGLU1, ARHGAP26, ARMCX3,
ARSD, ATP11A, ATXN1, AVPR2, BACH1, BAIAP3, BCAM, BRD2, BST2, BTAF1, C22orf23, C2CD4C, CACNA1B, CACNA1F, CACNG3, CAMK2A, CAPN3, CCER2, CEACAM5, CEACAM7, CECR7, CELSR1, CFLAR, CHPF2, CNN1,
CORO2B, CPXM1, CRABP2, CREB5, CTSF, CTSZ, CYP26B1, CYP27B1, CYP2E1, DCLK2, DHRS12, DNAH1, DUSP8, EBF4, ECHDC2, ELL2, EML2, ENDOU, ENDOV, ENPEP, EPB41L1, EPHA5, ERCC2, EXOC6B, FAM169BP,
FAM86HP, FBN3, FER1L4, FGF1, FLACC1, FLNB, FSCN2, GAA, GAD1, GAL3ST2, GALNT9, GCNA, GFPT2, GGT1, GGT7, GJC2, GLB1L, GPR174, GRAMD4, GSDMB, HEG1, HEMK1, HEXIM1, HID1, HLA-B,
HMCN2, HMGA2, HPS6, HSPA12A, HSPA6, HYPK, IER5, IGF2BP2, IGFBP5, IGSF3, IL11, IL4R, IQSEC3, ITGA1, ITGA3, ITIH4, ITPRIP, JUN, KATNIP, KCNG1, KDM5A, KIAA1217, KRT75, L1CAM, LAMA5,
LAMP3, LDB3, LINGO2, LIPH, LONRF2, LPIN1, LRP1, LRP1B, LRRTM4, LTBP2, LYST, MAFF, MAGED2, MAML3, MGAT3, MICAL2, MRPL44, MSRB3, MTND1P23, MUC20, MUC21, MVP, MYL9, MYO15B, MYO1C,
MYO7A, NABP1, NEFM, NFKB2, NOMO1, NOMO3, NPAS1, NPIPB15, NRCAM, NUCB2, OPTN, OVGP1, P4HA2, PAMR1, PCDH11X, PCNX1, PCSK1, PCSK2, PCSK7, PDCD1, PDE8B, PDGFA, PDXDC2P, PHACTR3, PHYKPL,
PLGLB2, PLXNA4, POFUT2, PPL, PTPRE, PTPRN, PXDC1, PXDN, RASA3, RBMS3, RGS11, RGS20, RIMS3, ROBO2, ROBO3, RP11-381O7.3, RP11-419C5.2, RP11-949J7.8, RPSAP44, SAXO4, SCG2, SCUBE2, SDC3, SEC14L3, SEL1L,
SELPLG, SEMA7A, SEZ6, SEZ6L2, SFXN5, SGPL1, SH3RF1, SH3RF2, SHC2, SLC22A17, SLC22A23, SLC5A2, SLC6A17, SLFN5, SORBS1, SPAG9, SPOCK1, SPTBN5, SSPOP, SSTR1, STAC2, STAT4, STAT5A, STAT5B, SV2C,
SYT6, SYT7, TAC1, TESK1, TEX14, TFPI, TMEM151A, TMEM158, TMEM176B, TNIK, TOP1, TRAV2, TREH, TRIML2, TRPV1, TRPV4, TTLL3, TYMP, TYRP1, WNT2B, XPO6, ZBTB21, ZDHHC11B, ZFC3H1, ZNF251

Study: GSE156387
